Organism: Rattus norvegicus
Source: Enrichr library DrugMatrix
Set type: genes differentially expressed in rat or human cells and tissues after a compound
Resource: https://ntp.niehs.nih.gov/drugmatrix/

Up-regulated or higher (276):
Fkbp1a, Slc45a3, Pip4k2a, Npy, Alpk3, Cops9, Tmem176a, Laptm5, Ldha, Adamtsl4, Il18, Clic2, Gsta2, Timp2, Sparc, Septin4, Gnb1, Tst, Id2, Ppp1r14a, Tgfb3, Nr1h3, Sptbn1, Abi3bp, Gstt3,
Dus1l, Ifngr1, Taldo1, Hexa, Il1b, Fhl1, Txnip, Cbx6, JDP1, Anapc2, Tln2, Pcolce, Ninj1, Pgm5, Rarres2, Gstm1, Gsta3, Selenop, Tnfsf12, Fabp4, Mrps5, Vegfa, Phlda3, Tceal9, Hip1, Ptpn7,
Rai14, Psmd11, Ibsp, Mag, Glod5, Igfbp3, Apobec1, Fbln5, Spon2, Itm2c, Tsc22d1, Serpinb9, Reck, Gpr88, Kank1, Sema6d, Mmp23, Bnip3l, Fgl2, Eva1b, Prdx1, Hopx, Snx33, Cdc42, Nlgn2,
Tacr1, RT1-Da, Ilk, Ccdc80, Marcksl1, Phldb1, Hmox1, Hck, RT1-DMa, Nid2, Nrep, C1qa, Map3k12, Cd36, Mgp, Rcn3, Kcnj8, Polr2i, Glul, Tmem50a, Cp, Asic3, Plaat3, Shank3, Clic5,
Anxa5, Gask1b, Leng9, Trappc2l, Clu, Fcna, Ap2m1, Sult1a1, Csrp1, Smpd1, Rheb, Sulf2, Tpm2, Col4a1, Adamtsl2, Fxyd2, Slc40a1, Ctla2a, Pkig, Npc2, Cxcl10, Dusp7, Dab2ip, Tuba1b, Slc48a1,
Pttg1ip, Bsg, Ece1, Pkdcc, Foxa3, Plcg1, Dpp7, Rtn1, Pilrb2l2, Cd302, Ctsc, Hspg2, Lamp1, LOC366772, Nkg7, Sema6a, Herpud1, Tyrobp, Cd63, Cul7, Grn, Scn7a, Xdh, Ehd2, Creb1,
Slpi, Arrb2, Ccl5, Tbc1d2b, Gpihbp1, Apoe, Pmp22, Il33, Cela1, Tmt1a, Abhd8, Htra1, Acp2, Tmem51, Aldh3a2, Ctsz, Anxa1, Zeb1, Col6a1, Mtarc2, Notch1, Arhgap39, Bcap31, Capg, Gstp1,
C9h2orf69, Rbms3, Cxcl9, Cavin3, Col2a1, Cebpd, Lgals3, Itga8, Vim, Gpx3, Isyna1, Skap2, Hsbp1, Cxcl12, Maf, Aoc3, Serpina3n, Hspa8, Dennd2b, Gpx8, Slco2b1, Hspa5, Cdh1, Cavin2, Lrg1,
Nedd4, Dlc1, Tln1, Shmt2, Spic, Vsir, Cavin1, Nr2f2, Wdr13, Zfp219, Pnp, Tgm2, Ctss, Laptm4b, Clps, Il15, Fcgrt, Vcam1, Pdlim1, Gusb, Map2k5, Acp5, Rtl8a, Galnt2, Pecr,
C1qb, Dynll1, Niban2, Cpa1, Bri3, Tjp1, Serping1, G0s2, Pip5k1c, Aif1, Ramp2, Irf1, Stat3, Vps51, Osbpl9, Gpnmb, Pnpla2, Rab11a, Ltbp4, Paqr6, Ak3, C1qc, Col6a3, Mfge8, Tns1,
Enc1, Rab11fip5, Rnase4, Pdrg1, Vps29, Lrp1, Clcn1, S100a9, Rnaset2, Ctsf, Lamtor1, LOC685020, Pyroxd2, Cxcl11, Dpagt1, F5, Ndufs7, Dnase1l3, Col5a1, Glmp, Lcp1, Ccl6, Pabir1, Fcgr3a, Gng8

Down-regulated or lower (324):
Abcb10, Acd, Ackr3, Acta2, Actl6a, Adora3, Adprs, Alad, Alas2, Alox15, Ankrd13c, Anp32e, Arf4, Arf5, Arhgap45, Arhgdib, Arhgef18, Arl5c, Atp5f1a, Atp5f1c, Atp5mc2, Atp5mc3, B3GNT1, Banf1, Bcas2,
Blk, Bpgm, Bst1, Btf3, Btg2, Bzw1, C1h9orf40, C1qbp, Ca2, Canx, Capn15, Carhsp1, Cblb, Ccna2, Ccni, Cd37, Cd44, Cd53, Cd74, Cdc45, Cdk1, Cdkn2c, Cdr2, Cdv3l1, Cfl1,
Churc1, Cib1, Cks2, Clk3, Cmpk1, Cnot8, Cnp, Cnpy3, Cotl1, Cox7b, Cpeb4, Csde1, Cstb, Ctbp1, Cxxc5, Cyb561a3, Dars1, Dazap1, Ddx54, Dek, Dennd4b, Dhrs11, Dnaja2, Dnajc8, Dnajc9,
Dohh, Dusp2, Eef1e1, Eif3h, Eif5, Emb, Etf1, Ets1, Fam117a, Fam174a, Farsb, Fbl, Fbxo7, Fcf1, Fcmr, Fech, Fmnl1, Fmnl3, Fth1, Fundc1, Gars1, Gata1, Gclm, Gdi2, Gins1,
Gle1, Gpbp1, Gpcpd1, Gspt1, Gypc, H2ax, Haus4, Helz2, Hemgn, Hip1r, Hipk1, Hk1, Hmbs, Hmga2, Hmgb2, Hmgn1, Hnrnpf, Hnrnpk, Hnrnpm, Hspe1, Ifrd2, Il16, Il2rg, Immt, Incenp,
Isca1, Kcnn4, Kel, Khk, Kifc1, Kmt5a, Ldhal1, Lig1, Lig4, Limd2, LOC120102456, LOC498277, LOC641523, LOC685548, LOC690109, Lrba, Lsm14a, Lsm5, Lsp1, Lyar, Lyl1, Lyz2, Macroh2a1, Maf1, Mapk14,
Mdh2, Med1, Med30, Memo1, Mgat3, Minpp1, Mki67, Mkrn1, Mmp14, Mpp1, Mrpl9, Mta2, Mybl2, Nap1l1, Nap1l4, Ncapd2, Ncbp1, Ndel1, Nedd4l, Nfe2, Nme2, Nop53, Nop58, Notch2, Npm1,
Nsun2, Nudt21, Nup210, Nxt1, Pan3, Pcbp1, Perp, Pgap6, Phb2, Phf2, Pkib, Plac8, Pnrc1, Ppa1, Ppm1a, Ppp1cb, Prc1, Prdx2, Prelid1, Prex1, Prg2, Prkd2, Prpf38b, Prpf39, Prph,
Psma4, Psmb4, Psmc2, Psme2, Ptcd3, Ptgds, Ptp4a3, Ptpa, Ptpn18, Ptpn6, Ptprc, Pts, Pum2, Rab24, Rack1, Ran, Rassf5, Rbbp7, Rbm17, Rbm25, Rbm3, Rbm39, Rexo2, Rfc3, RGD1561181,
RGD1563521, RGD1564906, Rilpl2, Rnf10, Rnps1, Rpl10, Rpl10a, Rpl12, Rpl13a, Rpl23, Rpl29, Rpl35a, Rpl39, Rpl6, Rpp14, Rps10, Rps11, Rps15, Rps17, Rps19, Rps20, Rps3a, Rps5, Rps6, Rps8,
Rpsa, Rrm1, Rsad2, Sash3, Selenof, Septin1, Sert1, Sesn1, Sf3b3, Sit1, Slc7a12, Sltm, Smad5, Smap2, Smco4, Smim14, Snrnp27, Snrpel1, Snx3, Snx5, Son, Srsf11, Stap1, Stk10, Stk38,
Stmn1, Stradb, Strn4, Sub1, Supt16h, Syk, Sypl1, Syvn1, Tacc3, Tagln2, Tardbp, Tbca, Tcof1, Tcp1, Tcp11l2, Tfam, Tfrc, Tmcc2, Tmem14c, Top1, Tpt1, Traf3ip3, Trak2, Trim27, Trim5,
Trir, Tubb4b, Tubb5, Uba2, Ube2b, Ube2j2, Ubqln1, Uhrf2, Uqcrc2, Uqcrh, Urod, Usp14, Usp5, Usp7, Wbp2, Wdr1, Xpo1, Xpo7, Ybx3, Ypel4, Ywhah, Zfp36l2, Zfx, Zmat2

Gene set: Chlorambucil-4.5 mg/kg in Corn Oil-Rat-Spleen-5d
